Organism: Homo sapiens
Source: Enrichr library LINCS L1000 Chem Pert
Set type: genes differentially expressed after treatment with a drug or compound
Resource: https://clue.io/

Up-regulated or higher (143):
BIRC3, FOXO4, CAVIN3, IFI27, TSPAN3, SERPINB1, IER3, BACE2, HLA-F, HLA-B, PLAC8, MTMR11, ICAM1, DDX3Y, HLA-DRB1, OPTN, ALDH1A1, ALOX5AP, HLA-E, ERBB3, PDZK1IP1, CAV2, GPR137B, SDC4, PNMA2,
DHRS3, SLC75A1, POLR1D, AGTR1, CST1, RELB, TMEM59, EPS8, TCF7L2, SH3BGRL3, SRC, COXFA4L2, PLA1A, NPDC1, TM4SF1, TFF3, AOX1, CTSA, IFI6, APOD, GPX4, KCNK1, TNIP1, GRN, CFB,
ITGA3, FGD6, S100P, PLAAT3, CITED2, ABCC3, IL32, STX1A, LYZ, TNFSF10, CSNK1E, LGALS8, GPATCH8, LRP10, RABAC1, AGR2, MVP, ERBB2, TM4SF4, GCNT3, RPS4Y1, PSMB9, DUSP6, OAS1, SMPDL3A,
CD151, SEPTIN10, CRIP1, DUSP4, CTSG, NDRG1, HCP5, DYNLT3, SERPINB9, VIM, SQSTM1, TFPI, CYP4B1, TCIM, BTG1, PSMB8, MGLL, SLC12A2, EFNA1, LAMB3, CLIC4, HBP1, CCNG2, MYO6, DUSP1,
TMEM45A, CXCL1, ARHGAP29, WDTC1, TESC, ME3, SERPINB2, BEX1, HTATIP2, DRAM1, HLA-G, PAPSS2, EDN1, MUC13, TRAPPC6A, METRN, POLR2L, CST3, RPL36, CYFIP2, PRSS23, BASP1, H2BC5, CFD, CCL20,
EZR, TCN1, DNM1, MICAL1, SMAD3, CD55, SLC44A4, QSOX1, GNB5, DNAJC12, CTSE, H2AC25, MBNL2, TUBA1A, TIMP1, TNFAIP2, ISG20, FSTL1

Down-regulated or lower (124):
- AEBP1 (AE binding protein 1)
- APOBEC3B (apolipoprotein B mRNA editing enzyme catalytic subunit 3B)
- ARL6IP1 (ARL6 interacting reticulophagy regulator 1)
- ASPM (assembly factor for spindle microtubules)
- AURKA (aurora kinase A)
- AUTS2 (activator of transcription and developmental regulator AUTS2)
- BARD1 (BRCA1 associated RING domain 1)
- BIRC5 (baculoviral IAP repeat containing 5)
- BUB1 (BUB1 mitotic checkpoint serine/threonine kinase)
- CADM1 (cell adhesion molecule 1)
- CCNA2 (cyclin A2)
- CCNB1 (cyclin B1)
- CCND2 (cyclin D2)
- CCNF (cyclin F)
- CCNG1 (cyclin G1)
- CDC20 (cell division cycle 20)
- CDC6 (cell division cycle 6)
- CDCA3 (cell division cycle associated 3)
- CDCA8 (cell division cycle associated 8)
- CDH1 (cadherin 1)
- CDK1 (cyclin dependent kinase 1)
- CDKN3 (cyclin dependent kinase inhibitor 3)
- CENPA (centromere protein A)
- CENPE (centromere protein E)
- CENPF (centromere protein F)
- CENPU (centromere protein U)
- CEP55 (centrosomal protein 55)
- CHEK2 (checkpoint kinase 2)
- CHI3L1 (chitinase 3 like 1)
- CKS2 (CDC28 protein kinase regulatory subunit 2)
- COL1A2 (collagen type I alpha 2 chain)
- COL5A2 (collagen type V alpha 2 chain)
- COL6A2 (collagen type VI alpha 2 chain)
- COPS7A (COP9 signalosome subunit 7A)
- CPE (carboxypeptidase E)
- CRELD2 (CRELD disulfide isomerase 2)
- DLGAP5 (DLG associated protein 5)
- EBP (EBP cholestenol delta-isomerase)
- EPCAM (epithelial cell adhesion molecule)
- ESRP1 (epithelial splicing regulatory protein 1)
- FAM107A (family with sequence similarity 107 member A)
- FEN1 (flap structure-specific endonuclease 1)
- FKBP5 (FKBP prolyl isomerase 5)
- FOXM1 (forkhead box M1)
- GALNT3 (polypeptide N-acetylgalactosaminyltransferase 3)
- GINS1 (GINS complex subunit 1)
- GINS2 (GINS complex subunit 2)
- GLDC (glycine decarboxylase)
- GLIPR1 (GLI pathogenesis related 1)
- GPM6B (glycoprotein M6B)
- GPNMB (glycoprotein nmb)
- GTSE1 (G2 and S-phase expressed 1)
- H2AX (H2A.X variant histone)
- HADH (hydroxyacyl-CoA dehydrogenase)
- HDGFL3 (HDGF like 3)
- HIGD1A (HIG1 hypoxia inducible domain family member 1A)
- HJURP (Holliday junction recognition protein)
- HMGB2 (high mobility group box 2)
- HMMR (hyaluronan mediated motility receptor)
- HSDL2 (hydroxysteroid dehydrogenase like 2)
- HSPD1 (heat shock protein family D (Hsp60) member 1)
- IGFBP5 (insulin like growth factor binding protein 5)
- ITM2C (integral membrane protein 2C)
- KIF20A (kinesin family member 20A)
- KIF4A (kinesin family member 4A)
- KPNA2 (karyopherin subunit alpha 2)
- KRT19 (keratin 19)
- LAP3 (leucine aminopeptidase 3)
- LMNB1 (lamin B1)
- LOXL1 (lysyl oxidase like 1)
- MAD2L1 (mitotic arrest deficient 2 like 1)
- MAL (mal, T cell differentiation protein (MAL blood group))
- MEF2C (myocyte enhancer factor 2C)
- MELK (maternal embryonic leucine zipper kinase)
- MKI67 (marker of proliferation Ki-67)
- MRPL19 (mitochondrial ribosomal protein L19)
- NCAPG2 (non-SMC condensin II complex subunit G2)
- NDC80 (NDC80 kinetochore complex component)
- NEK2 (NIMA related kinase 2)
- NKX3-1 (NK3 homeobox 1)
- NUDT1 (nudix hydrolase 1)
- NUSAP1 (nucleolar and spindle associated protein 1)
- OIP5 (Opa interacting protein 5)
- PAICS (phosphoribosylaminoimidazole carboxylase and phosphoribosylaminoimidazolesuccinocarboxamide synthase)
- PBK (PDZ binding kinase)
- PCDH7 (protocadherin 7)
- PEG10 (paternally expressed 10)
- PLK1 (polo like kinase 1)
- POLE2 (DNA polymerase epsilon 2, accessory subunit)
- POSTN (periostin)
- PPAT (phosphoribosyl pyrophosphate amidotransferase)
- PRC1 (protein regulator of cytokinesis 1)
- PSRC1 (proline and serine rich coiled-coil 1)
- PTTG1 (PTTG1 regulator of sister chromatid separation, securin)
- RACGAP1 (Rac GTPase activating protein 1)
- RDX (radixin)
- RFC3 (replication factor C subunit 3)
- RFC5 (replication factor C subunit 5)
- RRM1 (ribonucleotide reductase catalytic subunit M1)
- RRM2 (ribonucleotide reductase regulatory subunit M2)
- SERINC5 (serine incorporator 5)
- SERPINF1 (serpin family F member 1)
- SLC7A5 (solute carrier family 7 member 5)
- SMC2 (structural maintenance of chromosomes 2)
- SMC4 (structural maintenance of chromosomes 4)
- SORD (sorbitol dehydrogenase)
- SORL1 (sortilin related receptor 1)
- SPC25 (SPC25 component of NDC80 kinetochore complex)
- STEAP3 (STEAP3 metalloreductase)
- STMN1 (stathmin 1)
- SUV39H1 (SUV39H1 histone lysine methyltransferase)
- TACC3 (transforming acidic coiled-coil containing protein 3)
- TDO2 (tryptophan 2,3-dioxygenase)
- TFRC (transferrin receptor)
- TMPO (thymopoietin)
- TMT1A (thiol methyltransferase 1A)
- TOP2A (DNA topoisomerase II alpha)
- TPX2 (TPX2 microtubule nucleation factor)
- TRIP13 (thyroid hormone receptor interactor 13)
- UBE2C (ubiquitin conjugating enzyme E2 C)
- UBE2S (ubiquitin conjugating enzyme E2 S)
- VRK1 (VRK serine/threonine kinase 1)
- YKT6 (YKT6 vesicular SNARE protein)
- ZWINT (ZW10 interacting kinetochore protein)

Gene list: LJP007 HT29 24H-KW-2449-10
